# Decreased resistance to drug in CH12F3, Amonafide 0.25 µM

Organism: Mus musculus
Source: BioGRID ORCS
Library: CRISPRn targeted mouse library (Liu, 2020) (CRISPRn, knockout, Cas9)
Format: Pool, negative selection
Genes scored: 566
Analysis: MaGeCK
Hit criterion: Score.1 (p-Value) < 0.05 AND Score.2 (FDR) < 0.05
Study: Liu X (2020), PMID 32355287

The authors combined chemical screens using 36 DNA-damaging compounds with targeted CRISPR knockout screens focused on 414 DNA repair genes in the mouse CH12F3 lymphoma cell line.

Hits (26):
- Ercc6l (excision repair cross-complementing rodent repair deficiency complementation group 6 like): p-Value 4.96e-06
- Pole2 (polymerase (DNA directed), epsilon 2 (p59 subunit)): p-Value 4.96e-06
- Nhej1 (non-homologous end joining factor 1): p-Value 4.96e-06
- Lig4 (ligase IV, DNA, ATP-dependent): p-Value 4.96e-06
- Fancg (Fanconi anemia, complementation group G): p-Value 3.47e-05
- Rpl13a (ribosomal protein L13A): p-Value 3.47e-05
- Ruvbl1 (RuvB-like AAA ATPase 1): p-Value 5.46e-05
- Pcna (proliferating cell nuclear antigen): p-Value 6.45e-05
- Prkdc (protein kinase, DNA activated, catalytic polypeptide): p-Value 6.45e-05
- Pold1 (polymerase (DNA directed), delta 1, catalytic subunit): p-Value 8.44e-05
- Txnl4b (thioredoxin-like 4B): p-Value 0.000253
- Tfrc (transferrin receptor): p-Value 0.000263
- Ppp4c (protein phosphatase 4, catalytic subunit): p-Value 0.000362
- Smarca5 (SNF2 related chromatin remodeling ATPase 5): p-Value 0.000372
- Ywhae (tyrosine 3-monooxygenase/tryptophan 5-monooxygenase activation protein, epsilon polypeptide): p-Value 0.000432
- Xrcc6 (X-ray repair cross complementing 6): p-Value 0.000442
- Rnaseh2a (ribonuclease H2, large subunit): p-Value 0.00062
- Mtor (mechanistic target of rapamycin kinase): p-Value 0.00066
- Fancc (Fanconi anemia, complementation group C): p-Value 0.000769
- Pnkp (polynucleotide kinase 3'- phosphatase): p-Value 0.000789
- Rfc1 (replication factor C (activator 1) 1): p-Value 0.00101
- Brcc3 (BRCA1/BRCA2-containing complex, subunit 3): p-Value 0.00102
- Rpa3 (replication protein A3): p-Value 0.00129
- Trrap (transformation/transcription domain-associated protein): p-Value 0.00146
- Ruvbl2 (RuvB-like AAA ATPase 2): p-Value 0.00155
- Smc3 (structural maintenance of chromosomes 3): p-Value 0.0017

Cells: CH12F3 (Lymphoma Cell Line)
Setup: Drug Exposure, 12 Days, Amonafide 0.25 µM
Phenotype: response to chemicals
